Perturbed factor: Suz12 (DataSet_11_312)
Species: Mus musculus
Database: KnockTF
Method: differential expression after knockdown or knockout of a transcription factor or cofactor; direction is not given

Most changed genes, in the source's order (200):
Cmtm8, Egf, Plscr2, Fam161b, Elovl2, Sntb1, Smarcd3, Gm266, Timd4, Ceacam18, Plcb4, Fbln2, Kcnip3, Maob, Inhba, Oit3, Gata2, Akr1c14, Dock3, Rilpl1, Dancr, Ptprb, Syt3, Lmo7, Il6,
Syngr4, Spag11b, Adamdec1, Tnnt2, Slc43a1, Slc6a9, Gdf9, Tspan7, Lpo, Usp13, Pkp3, Cyp4a12a, Serpini1, Zfp354a, Btnl4, Ankrd35, Rnf43, Tmem132b, Cyp39a1, Fabp3, Sorl1, Gm10432, Pard6g, Mansc4, Dnaja4,
Col6a2, Tsku, Zc2hc1c, C4b, D930048N14Rik, Il12rb1, C1qtnf2, 2700054A10Rik, Nexn, Caskin2, Rsph1, Pi16, Enah, Bhlha9, Camk2n1, Clic6, Me1, Lag3, Tubb1, Zbtb16, Ggnbp1, Lbp, Smyd1, 4930599N23Rik, Pak6,
Esam, Tnfrsf14, Pard3b, Ret, Yap1, Dmpk, Fxyd7, Sult1a1, Timp1, Ddit4, Cpa3, Plekha6, Pycr1, Rragd, Gls2, Zfp936, Nr4a3, Tspan9, Mir142, Egln3, Camk4, Ctla2b, Gpr75, Klra7, Tarm1,
4933412E12Rik, Rasd1, Colec11, Prss52, Bspry, Wdr93, Pappa, Armcx4, Mfap4, Gbp4, Col4a2, Map1a, Oas1e, Pla2g4c, Foxf1, Cldn7, Cpeb1, Gem, Cdkn2a, Il1r2, Mapk13, Eomes, Srgap1, Cass4, Limch1,
Slc22a4, Ddn, Boll, Ntrk1, Yes1, Tmeff1, Dkkl1, Apoe, Penk, Lrg1, Atoh8, Cdk18, Bex4, Tbx15, Mark1, Itga2, Sorcs2, Nlrp5-ps, Rrad, Abcg3, Rtn1, Gpc2, Cd34, Abcb4, Hp,
Krabd3, Sdcbp2, Wdr86, Vegfa, Zfp507, Mir1934, Cib3, Kcnk12, Neurl1a, Smoc1, Snora70, Snca, Cfh, Map3k13, Chadl, Map7, Apof, Ccl12, Rab42, Areg, Il17f, Arl4d, Kcnj15, Ca2, Ankrd45,
5730435O14Rik, Gm5134, Npc1l1, Gm19689, Fbln5, Slc1a3, Krt76, Stmn2, Flnc, Cyp4a12b, Myl9, Steap4, Abca8b, Slc14a1, Hyal4, Fbxo24, Mst1r, Pdlim4, R74862, Fmnl2, Slc35f2, Acvr1c, Rhobtb1, Ccdc92, Gsta4
